Organism: Homo sapiens
Source: Harmonizome dataset LINCS L1000 CMAP Signatures of Differentially Expressed Genes for Small Molecules
Set type: small molecule perturbation
Association: gene-small molecule associations by differential expression of gene following small molecule perturbation
Measurement: gene expression by L1000 assay

Increased expression (32):
1060P11.3, ADM, AKR1C2, AKR1C3, ATF3, BAG3, CA1, CD163, CLCA4, DNAJB1, DUSP1, FBLN1, GATA3, GCLM, HAPLN1, HBB, HBD, HMOX1, HSPA1A, HSPA6, HSPB1, HSPB8, IER5, ME1, NQO1,
PLPP3, RHOBTB3, RUBCNL, SERPING1, TPD52L1, TUBB2A, VEGFA

Decreased expression (11):
C2CD5 HP IFRD2 IMPDH2 KRT14 LCN2 MET SQOR TM4SF1 TNS3 ZNF185

Gene list: BRD-K68143200_NSC 95397_PC3_6.0_h_10.0_um
